# CPC006 NCIH2073 6H-BRD-K81473043-0.35

Organism: Homo sapiens
Source: Enrichr library LINCS L1000 Chem Pert
Set type: genes differentially expressed after treatment with a drug or compound
Resource: https://clue.io/

Up-regulated or higher (60):
- AMOT (angiomotin)
- ATG4B (autophagy related 4B cysteine peptidase)
- ATP6V1E1 (ATPase H+ transporting V1 subunit E1)
- AURKA (aurora kinase A)
- BCAN (brevican)
- BSPRY (B-box and SPRY domain containing)
- BUB1 (BUB1 mitotic checkpoint serine/threonine kinase)
- CALM1 (calmodulin 1)
- CCNC (cyclin C)
- CD55 (CD55 molecule (Cromer blood group))
- CDV3 (CDV3 homolog)
- CENPC (centromere protein C)
- CHML (CHM like Rab escort protein)
- CLCNKB (chloride voltage-gated channel Kb)
- CLEC4M (C-type lectin domain family 4 member M)
- CRISP3 (cysteine rich secretory protein 3)
- CRK (CRK proto-oncogene, adaptor protein)
- DDB2 (damage specific DNA binding protein 2)
- DICER1 (dicer 1, ribonuclease III)
- FAM120A (family with sequence similarity 120 member A)
- FNBP1 (formin binding protein 1)
- GADD45B (growth arrest and DNA damage inducible beta)
- GMFB (glia maturation factor beta)
- GNB5 (G protein subunit beta 5)
- GPD2 (glycerol-3-phosphate dehydrogenase 2)
- HBB (hemoglobin subunit beta)
- HSP90B1 (heat shock protein 90 beta family member 1)
- HTRA1 (HtrA serine peptidase 1)
- IFNA2 (interferon alpha 2)
- IGHM (immunoglobulin heavy constant mu)
- KIF1B (kinesin family member 1B)
- KLHL26 (kelch like family member 26)
- KRT4 (keratin 4)
- MAN2B1 (mannosidase alpha class 2B member 1)
- MAPRE3 (microtubule associated protein RP/EB family member 3)
- NR0B1 (nuclear receptor subfamily 0 group B member 1)
- NR0B2 (nuclear receptor subfamily 0 group B member 2)
- NREP (neuronal regeneration related protein)
- OR10J1 (olfactory receptor family 10 subfamily J member 1)
- PHGDH (phosphoglycerate dehydrogenase)
- POLG2 (DNA polymerase gamma 2, accessory subunit)
- PPP3CB (protein phosphatase 3 catalytic subunit beta)
- PSORS1C2 (psoriasis susceptibility 1 candidate 2)
- RNH1 (ribonuclease/angiogenin inhibitor 1)
- RPL39L (ribosomal protein L39 like)
- SLC11A2 (solute carrier family 11 member 2)
- SLC1A4 (solute carrier family 1 member 4)
- SMARCD2 (SWI/SNF related BAF chromatin remodeling complex subunit D2)
- STIMATE (STIM activating enhancer)
- TEF (TEF transcription factor, PAR bZIP family member)
- TMEM161A (transmembrane protein 161A)
- UBE2L6 (ubiquitin conjugating enzyme E2 L6)
- UBE3B (ubiquitin protein ligase E3B)
- ZNF586 (zinc finger protein 586)
- ZNF783 (zinc finger protein 783)
- ZNF787 (zinc finger protein 787)
- ZNF79 (zinc finger protein 79)
- ZNHIT2 (zinc finger HIT-type containing 2)
- ZNHIT3 (zinc finger HIT-type containing 3)
- ZNHIT6 (zinc finger HIT-type containing 6)

Down-regulated or lower (96):
- B3GALT1 (beta-1,3-galactosyltransferase 1)
- PRL (prolactin)
- DOCK6 (dedicator of cytokinesis 6)
- CRB1 (crumbs cell polarity complex component 1)
- CTTN (cortactin)
- HAVCR1 (hepatitis A virus cellular receptor 1)
- AGL (amylo-alpha-1,6-glucosidase and 4-alpha-glucanotransferase)
- ARHGEF18 (Rho/Rac guanine nucleotide exchange factor 18)
- COCH (cochlin)
- PSMD9 (proteasome 26S subunit, non-ATPase 9)
- LAMB4 (laminin subunit beta 4)
- MISP (mitotic spindle positioning)
- EPHA3 (EPH receptor A3)
- CUL4B (cullin 4B)
- GPRASP3 (G protein-coupled receptor associated sorting protein family member 3)
- AIF1 (allograft inflammatory factor 1)
- FDFT1 (farnesyl-diphosphate farnesyltransferase 1)
- OPRD1 (opioid receptor delta 1)
- ZP2 (zona pellucida glycoprotein 2)
- CD40 (CD40 molecule)
- PPARG (peroxisome proliferator activated receptor gamma)
- BAG4 (BAG cochaperone 4)
- ADSL (adenylosuccinate lyase)
- ZRSR2 (zinc finger CCCH-type, RNA binding motif and serine/arginine rich 2)
- ZNF93 (zinc finger protein 93)
- DNAJB5 (DnaJ heat shock protein family (Hsp40) member B5)
- CHRNG (cholinergic receptor nicotinic gamma subunit)
- AKR1C3 (aldo-keto reductase family 1 member C3)
- ZZEF1 (zinc finger ZZ-type and EF-hand domain containing 1)
- POU3F2 (POU class 3 homeobox 2)
- SNX27 (sorting nexin 27)
- DRD1 (dopamine receptor D1)
- ARAP2 (ArfGAP with RhoGAP domain, ankyrin repeat and PH domain 2)
- HMBS (hydroxymethylbilane synthase)
- ZNRF4 (zinc and ring finger 4)
- TRMT5 (tRNA methyltransferase 5)
- BNC2 (basonuclin zinc finger protein 2)
- AOX1 (aldehyde oxidase 1)
- KCNA3 (potassium voltage-gated channel subfamily A member 3)
- FBXO9 (F-box protein 9)
- ELK4 (ETS transcription factor ELK4)
- KRT84 (keratin 84)
- ZNF84 (zinc finger protein 84)
- FGA (fibrinogen alpha chain)
- CD3E (CD3 epsilon subunit of T-cell receptor complex)
- DCT (dopachrome tautomerase)
- AMDHD2 (amidohydrolase domain containing 2)
- PROS1 (protein S)
- ARHGAP25 (Rho GTPase activating protein 25)
- TMEM230 (transmembrane protein 230)
- DTNA (dystrobrevin alpha)
- C6orf62 (chromosome 6 open reading frame 62)
- CEBPD (CCAAT enhancer binding protein delta)
- COPS7B (COP9 signalosome subunit 7B)
- XBP1 (X-box binding protein 1)
- ENPP1 (ectonucleotide pyrophosphatase/phosphodiesterase 1)
- ZNHIT1 (zinc finger HIT-type containing 1)
- STAMBP (STAM binding protein)
- CD47 (CD47 molecule)
- ATP2A3 (ATPase sarcoplasmic/endoplasmic reticulum Ca2+ transporting 3)
- COPS8 (COP9 signalosome subunit 8)
- DPT (dermatopontin)
- ZNF839 (zinc finger protein 839)
- ATP6V0E1 (ATPase H+ transporting V0 subunit e1)
- TMEM109 (transmembrane protein 109)
- POLR1HASP (POLR1H antisense, pseudogene)
- IGF2R (insulin like growth factor 2 receptor)
- BCAR3 (BCAR3 adaptor protein, NSP family member)
- ZPBP (zona pellucida binding protein)
- PIK3C3 (phosphatidylinositol 3-kinase catalytic subunit type 3)
- APMAP (adipocyte plasma membrane associated protein)
- DSP (desmoplakin)
- AK2 (adenylate kinase 2)
- BAHCC1 (BAH domain and coiled-coil containing 1)
- NR3C2 (nuclear receptor subfamily 3 group C member 2)
- CDC14B (cell division cycle 14B)
- IL1R1 (interleukin 1 receptor type 1)
- BBS4 (Bardet-Biedl syndrome 4)
- ZZZ3 (zinc finger ZZ-type containing 3)
- CALHM2 (calcium homeostasis modulator family member 2)
- PTMA (prothymosin alpha)
- NEU2 (neuraminidase 2)
- GP2 (glycoprotein 2)
- ACSBG1 (acyl-CoA synthetase bubblegum family member 1)
- DLEC1 (DLEC1 cilia and flagella associated protein)
- EGLN1 (egl-9 family hypoxia inducible factor 1)
- GNA11 (G protein subunit alpha 11)
- NUP188 (nucleoporin 188)
- HLA-DRA (major histocompatibility complex, class II, DR alpha)
- CA14 (carbonic anhydrase 14)
- ARID5B (AT-rich interaction domain 5B)
- GBE1 (1,4-alpha-glucan branching enzyme 1)
- CARMIL1 (capping protein regulator and myosin 1 linker 1)
- ADCY9 (adenylate cyclase 9)
- HSPG2 (heparan sulfate proteoglycan 2)
- C2orf72 (chromosome 2 open reading frame 72)
